# canrenoic acid-2228

Organism: Homo sapiens
Source: Harmonizome dataset CMAP Signatures of Differentially Expressed Genes for Small Molecules
Set type: small molecule perturbation
Association: gene-small molecule associations by differential expression of gene following small molecule perturbation
Measurement: gene expression by microarray

Increased expression (100):
- PCDHA5 (protocadherin alpha 5)
- ZMIZ2 (zinc finger MIZ-type containing 2)
- TCEAL2 (transcription elongation factor A like 2)
- TENT5C (terminal nucleotidyltransferase 5C)
- CYP4F12 (cytochrome P450 family 4 subfamily F member 12)
- FGFBP1 (fibroblast growth factor binding protein 1)
- AGAP2 (ArfGAP with GTPase domain, ankyrin repeat and PH domain 2)
- N4BP2L1 (NEDD4 binding protein 2 like 1)
- IMPG2 (interphotoreceptor matrix proteoglycan 2)
- MOCS1 (molybdenum cofactor synthesis 1)
- ABHD17B (abhydrolase domain containing 17B, depalmitoylase)
- LRP12 (LDL receptor related protein 12)
- PIK3IP1 (phosphoinositide-3-kinase interacting protein 1)
- NME5 (NME/NM23 family member 5)
- CPLX2 (complexin 2)
- PLCD1 (phospholipase C delta 1)
- H6PD (hexose-6-phosphate dehydrogenase/glucose 1-dehydrogenase)
- ASIC4 (acid sensing ion channel subunit family member 4)
- PRPH2 (peripherin 2)
- MVB12B (multivesicular body subunit 12B)
- CPED1 (cadherin like and PC-esterase domain containing 1)
- VAPB (VAMP associated protein B and C)
- SMIM14 (small integral membrane protein 14)
- ITIH2 (inter-alpha-trypsin inhibitor heavy chain 2)
- LYVE1 (lymphatic vessel endothelial hyaluronan receptor 1)
- MTHFR (methylenetetrahydrofolate reductase)
- BIN1 (bridging integrator 1)
- TBL1Y (transducin beta like 1 Y-linked)
- CYP2C9 (cytochrome P450 family 2 subfamily C member 9)
- HFE (homeostatic iron regulator)
- WDR55 (WD repeat domain 55)
- CEP41 (centrosomal protein 41)
- STOML1 (stomatin like 1)
- GGT1 (gamma-glutamyltransferase 1)
- EPB41L4B (erythrocyte membrane protein band 4.1 like 4B)
- NF2 (NF2, moesin-ezrin-radixin like (MERLIN) tumor suppressor)
- CLIC5 (CLIC family member 5)
- ITPR1 (inositol 1,4,5-trisphosphate receptor type 1)
- SULT4A1 (sulfotransferase family 4A member 1)
- TSC22D2 (TSC22 domain family member 2)
- DOK4 (docking protein 4)
- CHN2 (chimerin 2)
- TNFRSF11B (TNF receptor superfamily member 11b)
- EDN1 (endothelin 1)
- CD47 (CD47 molecule)
- RND1 (Rho family GTPase 1)
- KHDRBS1 (KH RNA binding domain containing, signal transduction associated 1)
- ZFP36L1 (ZFP36 like 1 zinc finger CCCH-type)
- LOC642236
- TM4SF4 (transmembrane 4 L six family member 4)
- GNG13 (G protein subunit gamma 13)
- PPP1R9A (protein phosphatase 1 regulatory subunit 9A)
- ADPRM (ADP-ribose/CDP-alcohol diphosphatase, manganese dependent)
- RNF122 (ring finger protein 122)
- CACNA1G (calcium voltage-gated channel subunit alpha1 G)
- RAB11FIP3 (RAB11 family interacting protein 3)
- KAT5 (lysine acetyltransferase 5)
- NIPSNAP3B (nipsnap homolog 3B)
- CYP26B1 (cytochrome P450 family 26 subfamily B member 1)
- OAS2 (2'-5'-oligoadenylate synthetase 2)
- TBX3 (T-box transcription factor 3)
- ZSWIM1 (zinc finger SWIM-type containing 1)
- PFKFB2 (6-phosphofructo-2-kinase/fructose-2,6-biphosphatase 2)
- PBXIP1 (PBX homeobox interacting protein 1)
- COPZ2 (coat protein complex I subunit zeta 2)
- NR3C1 (nuclear receptor subfamily 3 group C member 1)
- RBFOX1 (RNA binding fox-1 homolog 1)
- SLC7A9 (solute carrier family 7 member 9)
- MAPK7 (mitogen-activated protein kinase 7)
- CHM (CHM Rab escort protein)
- CLTA (clathrin light chain A)
- NAA80 (N-alpha-acetyltransferase 80, NatH catalytic subunit)
- HERC3 (HECT and RLD domain containing E3 ubiquitin protein ligase 3)
- MAFF (MAF bZIP transcription factor F)
- LGALS8 (galectin 8)
- SLC67A1-AS (SLC67A1 antisense RNA)
- S100A8 (S100 calcium binding protein A8)
- QKI (QKI, KH domain containing RNA binding)
- THRB (thyroid hormone receptor beta)
- PRRG4 (proline rich and Gla domain 4)
- DNAH7 (dynein axonemal heavy chain 7)
- BAIAP3 (BAI1 associated protein 3)
- ATG10 (autophagy related 10)
- MYL4 (myosin light chain 4)
- POFUT1 (protein O-fucosyltransferase 1)
- C1orf54 (chromosome 1 open reading frame 54)
- DOCK5 (dedicator of cytokinesis 5)
- TBXA2R (thromboxane A2 receptor)
- RSPH14 (radial spoke head 14 homolog)
- MAGEA5P (MAGE family member A5, pseudogene)
- IL2RB (interleukin 2 receptor subunit beta)
- HIC2 (HIC ZBTB transcriptional repressor 2)
- DYNC1LI2 (dynein cytoplasmic 1 light intermediate chain 2)
- SH3GL3 (SH3 domain containing GRB2 like 3, endophilin A3)
- LAMP1 (lysosome associated membrane protein 1)
- KLHL29 (kelch like family member 29)
- CFLAR (CASP8 and FADD like apoptosis regulator)
- HBEGF (heparin binding EGF like growth factor)
- SZT2 (SZT2 subunit of KICSTOR complex)
- ADGRB2 (adhesion G protein-coupled receptor B2)

Decreased expression (96):
ABL2, ACTG2, AMPD1, ANKRD7, BATF, CACNA1H, CCDC71, CCP110, CD3D, CD79B, CDH10, CDK3, CDKN2D, CDON, CHKB, CHST10, CIC, CLCN6, CNGB3, CSF1R, CYP2B7P, DGAT1, DRC8, DSPP, DTX2,
EXD3, FFAR2, FHIP2B, FKBP5, FLJ11710, FLT4, FOSL1, GAN, GATA4, GJA9, GNA14, GPR157, GSTM5, H2AC15, HNRNPA3P1, INPP1, IRF2BP1, ITGA2, KRT15, LAMA3, LONRF3, LRP2, LY6G6C, MACF1, MRPL41,
MYOZ1, N4BP3, NHEJ1, NKX3-2, NRSN2, OAS3, PICK1, PIGQ, PITPNM1, PLA2G4C, PLAC1, PSME3IP1, RABL6, RAD54L2, RNF39, RPGRIP1L, RUNDC3B, SAYSD1, SCN1B, SEC14L2, SEC14L5, SLC12A8, SLC66A1, SPON2, STAB2,
STARD3, SYBU, SYNC, TFAP4, TFF2, TICAM1, TLR5, TMEM115, TMPRSS4, TNS2, TPCN1, TSPAN2, UNC119, USP27X, WNT10B, XDH, ZBTB22, ZNF329, ZNF37BP, ZNF442, ZNF701
